Organism: Homo sapiens
Source: Enrichr library LINCS L1000 Chem Pert
Set type: genes differentially expressed after treatment with a drug or compound
Resource: https://clue.io/

Up-regulated or higher (71):
- AKR1C1 (aldo-keto reductase family 1 member C1)
- AKR1C2 (aldo-keto reductase family 1 member C2)
- AKR1C3 (aldo-keto reductase family 1 member C3)
- ANXA4 (annexin A4)
- ARPC1B (actin related protein 2/3 complex subunit 1B)
- ATP1A2 (ATPase Na+/K+ transporting subunit alpha 2)
- ATP2B1 (ATPase plasma membrane Ca2+ transporting 1)
- BEX1 (brain expressed X-linked 1)
- CAV1 (caveolin 1)
- CFB (complement factor B)
- CHRDL1 (chordin like 1)
- CLDN10 (claudin 10)
- CPS1 (carbamoyl-phosphate synthase 1)
- CXCL5 (C-X-C motif chemokine ligand 5)
- CYBA (cytochrome b-245 alpha chain)
- DDX3Y (DEAD-box helicase 3 Y-linked)
- DES (desmin)
- EEF1A2 (eukaryotic translation elongation factor 1 alpha 2)
- EIF1AY (eukaryotic translation initiation factor 1A Y-linked)
- EIF5A (eukaryotic translation initiation factor 5A)
- ERP29 (endoplasmic reticulum protein 29)
- FABP4 (fatty acid binding protein 4)
- FBN2 (fibrillin 2)
- FLNA (filamin A)
- FOLR1 (folate receptor alpha)
- FOSB (FosB proto-oncogene, AP-1 transcription factor subunit)
- GFOD1 (Gfo/Idh/MocA-like oxidoreductase domain containing 1)
- GPM6A (glycoprotein M6A)
- GPX1 (glutathione peroxidase 1)
- GSTP1 (glutathione S-transferase pi 1)
- HPGD (15-hydroxyprostaglandin dehydrogenase)
- INA (internexin neuronal intermediate filament protein alpha)
- IRAK1 (interleukin 1 receptor associated kinase 1)
- KCNMA1 (potassium calcium-activated channel subfamily M alpha 1)
- KDM5D (lysine demethylase 5D)
- LAGE3 (L antigen family member 3)
- LMO3 (LIM domain only 3)
- LPP (LIM domain containing preferred translocation partner in lipoma)
- LTA4H (leukotriene A4 hydrolase)
- LTB (lymphotoxin beta)
- LYN (LYN proto-oncogene, Src family tyrosine kinase)
- MAOA (monoamine oxidase A)
- MAP1B (microtubule associated protein 1B)
- MEF2C (myocyte enhancer factor 2C)
- MGLL (monoglyceride lipase)
- MSN (moesin)
- MXRA5 (matrix remodeling associated 5)
- NEFL (neurofilament light chain)
- OAT (ornithine aminotransferase)
- PECAM1 (platelet and endothelial cell adhesion molecule 1)
- PLAC8 (placenta associated 8)
- POLD4 (DNA polymerase delta 4, accessory subunit)
- PRAME (PRAME nuclear receptor transcriptional regulator)
- PRKACB (protein kinase cAMP-activated catalytic subunit beta)
- PRKCB (protein kinase C beta)
- PXMP2 (peroxisomal membrane protein 2)
- PYCARD (PYD and CARD domain containing)
- RAMP1 (receptor activity modifying protein 1)
- RPS21 (ribosomal protein S21)
- RPS4Y1 (ribosomal protein S4 Y-linked 1)
- SKAP2 (src kinase associated phosphoprotein 2)
- SORD (sorbitol dehydrogenase)
- SRPX (sushi repeat containing protein X-linked)
- STEAP1 (STEAP family member 1)
- STMN2 (stathmin 2)
- SYNM (synemin)
- TMEM45A (transmembrane protein 45A)
- UGP2 (UDP-glucose pyrophosphorylase 2)
- VIM (vimentin)
- WIF1 (Wnt inhibitory factor 1)
- WSB1 (WD repeat and SOCS box containing 1)

Down-regulated or lower (113):
SGK1, SLC30A1, BAMBI, SRGN, MCL1, MYC, YRDC, AFF1, SLC31A2, TBX3, TOB1, RPP38, WEE1, XBP1, B3GNT2, GEM, KRT14, CCNF, IGFBP5, CDKN2AIP, KLK11, SFRP4, DDIT4, GDF15, PMM2,
STAR, BCL7B, ZMIZ1, NFKBIA, PPM1D, SLC19A2, HBEGF, APOLD1, AURKA, RNF139, ITK, MAT2A, RNF19B, FBXL14, DUSP14, CITED2, F2RL1, SDC4, ARID4B, ID2, DUSP1, TIPARP, RBM15, GATA3, NEDD9,
CA12, ISG20L2, XIST, DEPP1, CDR2, MED17, USP1, PPL, KLK10, GAS1, EFEMP1, ID1, SLPI, HES1, KRT15, HERPUD1, NET1, TMX4, KLK6, TGIF1, TACSTD2, BAG5, TUBB6, NOP16, IER3,
KRT23, KLK5, DUSP5, ID3, CRISP3, NUP62, ZNF22, CDKN1B, NXT1, IGHM, CDC25A, AHR, ARHGEF3, DYRK1A, GATA2, CCR7, TBPL1, S100A2, FAS, SOX9, SCAF8, MAK16, TFAP2C, TIMM9, SCGB2A2,
NRBF2, SMAD7, DNAJB1, TBP, RAB25, WT1, CDCA4, PLK2, CLDN4, CCNE2, PROS1, ZBTB18, ADO

Gene list: LJP006 SKBR3 3H-alvocidib-0.12
